LJP006 A549 24H-KIN001-043-10
Homo sapiens, Enrichr library LINCS L1000 Chem Pert

Set type: genes differentially expressed after treatment with a drug or compound
Resource: https://clue.io/

Up-regulated or higher (96):
ADO, ATF4, AZU1, BHLHE41, BST2, BTG3, C2CD2, CARS1, CCNB1IP1, CCND2, CDCP1, CDK5RAP3, CFB, CLEC11A, CXCL13, CXCL2, CXCL3, CXCL8, CYB561, DACH1, DDIT3, ELANE, EREG, F3, FAM216A,
FKBP11, FOSL1, FTSJ1, GADD45A, GAL, GARS1, GATAD1, HNRNPD, HSD17B12, HSPA13, IARS1, IER3, IGF1, IGHMBP2, IL6, INPP1, JUN, LAMC2, LAPTM4B, LRRC59, LTF, MECOM, MOCOS, MPO, MSLN,
MSX1, MTDH, MTF2, MUC16, NOLC1, NOP16, NUCB2, ODC1, PDE4DIP, PDIA5, PHYH, PIK3R1, PMAIP1, PPIF, PRDX2, PRSS21, PSTPIP2, PTGS2, PYCR1, RELB, RSL1D1, RXYLT1, S100A2, SACS, SDF2L1,
SERP1, SERPINA1, SFN, SFTPB, SHMT2, SLC16A1, SLC7A1, SLC7A11, SORD, SRPRB, STC2, STEAP1, SYBU, TARS1, TCEAL9, TIPARP, TNFRSF10B, TSC22D3, TWIST1, XPOT, YARS1

Down-regulated or lower (139):
ADGRG1 ADM AKR1C1 AKR1C2 AKR1C3 ALOX5 AMIGO2 APOBEC3G AQP3 ASPM BAMBI BIRC5 BNIP3L CAMK2N1 CAP2 CARHSP1 CAST CAV1 CCN2 CCNA2 CCNG2 CD24 CD59 CDK1 CEACAM1
CEP15 CHST15 CITED2 COL1A2 COL4A1 COL4A2 COL5A2 CRIM1 CRIP1 CRIP2 CSGALNACT1 CXCL12 CXCL9 DLGAP5 DPYSL2 EAPP EFEMP1 EFHD1 EMP2 FAM13A FCGBP FGFR3 GADD45B GLRX GPX2
GPX3 H1-2 H2AZ2 HBP1 HES1 HMGB2 HPGD HSPA2 ID2 ID3 ID4 IFIT1 IGF1R IGFBP3 IGFBP4 IGFBP5 IMPA2 IRS1 IRX5 ITM2C KCNJ16 KIF11 LBH LGR4 LITAF
LXN MAOB MAP7 MAPK13 MARCKSL1 MYLK MYO10 NCAPD2 NDC80 NEDD9 NETO2 NTS NUSAP1 PBXIP1 PDCD4 PDGFD PEG10 PERP PLBD1 PLPP1 POLD4 PON3 PRKAR2B PROM1 PROS1
PRSS23 RAB15 RAD21 RBPMS RGS2 RRM2 RUBCNL S100P SCARB2 SGK1 SIK1 SLC16A4 SMC4 SNAP25 SNX10 SPARCL1 ST3GAL5 STMN1 TAGLN TBC1D9 TFAP2C TFPI THY1 TMEM14A TMEM50A
TMSB15A TPM1 TPM4 TSPAN12 TSPAN13 TUBA1A TXNDC9 UCP2 VAMP1 VAV3 WDTC1 WWTR1 YPEL5 ZMIZ1
